Gene set: C1D
Species: Homo sapiens
Database: Harmonizome dataset CM4AI KOLF21J CRISPRi Gene Perturbation Atlas
Description: C1D nuclear receptor corepressor. The protein encoded by this gene is a DNA binding and apoptosis-inducing protein and is localized in the nucleus. It is also a Rac3-interacting protein which acts as a corepressor for the thyroid hormone receptor. This protein is thought to regulate TRAX/Translin complex formation. Alternate splicing results in multiple transcript variants that encode the same protein. Multiple pseudogenes of this gene are found on chromosome 10.[provided by RefSeq, Jun 2010] (NCBI Entrez Gene Database, 10438)
Set type: gene perturbation
Association: gene-gene perturbation associations by differential expression of gene A following perturbation of gene B
Measurement: gene expression by RNA-seq

Increased expression (240):
TMPRSS11D, IL22RA1, CYTIP, SPINK1, SLC16A11, NANOS3, ZFP57, CD160, MGAM2, TMEM151A, IPCEF1, CD200R1L, IGFL4, SLC46A2, ZNF284, INHBC, FGF23, SLC6A2, SLC5A8, SLC5A4, GPR55, SLC26A7, SCN2A, SLC46A1, VSTM2B,
DCDC2, C16orf86, ATP8B4, KYNU, HEPHL1, ACOT12, PTGS2, RNF133, SPHK1, ACY3, RNF39, PRSS36, CBY3, FABP12, LBP, MYCT1, VAMP5, RGL4, RPL3L, MS4A15, TMEM79, LRRC10B, LCN15, CPB1, PRDM1,
CSP2, GBP6, UCMA, EFNB1, C2orf72, MYH1, SIM1, RSPH4A, TMPRSS4, AGA-DT, TMEM196, GOLGA6L7, DNAI7, CBLIF, C17orf114, C8orf90, C17orf113, LINC02798, TMEM238L, ACP7, FYB2, INSYN2B, CHCT1, PIERCE2, ATP6V1G2,
KIAA1614, GAPDHS, STAR, PCDHB11, ARL5C, ARL5A, LIPJ, DDX43, PLCXD3, FPR3, SYCP2, OR2AT4, SIM2, RSPH14, LRRC73, BLNK, C7, ZFP3, CLDN22, LECT2, MC1R, SH3TC1, TIFA, BMI1, SBK3,
CHRNA10, CST1, SLITRK3, COX6A2, APBB3, C2CD4D, BCAS1, TICAM1, TCF21, KCNH4, GLRA1, PLEKHN1, COL17A1, PCDH17, POU5F2, SSX1, NXF3, AZIN2, TMEM204, BRDT, RSAD2, AQP7, MYF6, GAL3ST2, FAM222A,
DUOX2, LCN1, SPTBN5, SLC32A1, BMX, ADAM7, ZNF471, TMEM187, DNAH10, SCARF1, PDZRN4, TPH1, PFN4, RIBC2, ANKDD1B, NOTCH4, VENTX, NAT2, PCDHGA12, ABLIM3, NPY, ARHGAP40, DENND2D, RAD9B, TSPEAR,
RAMP1, CLCF1, ARG1, SLC38A8, GALNT9, GDPD3, CRHBP, CRYBA1, CDH26, UTS2B, TMEM215, MNX1, CD36, FBXO40, FXYD4, NRSN1, ZGLP1, PEBP1, PLCE1, GAS1, MMAA, CRHR1, GRM4, GNPAT, KCTD5,
SNX25, RBM43, RPS24, ZBTB16, VGLL4, PLAAT3, DNAJC17, NKTR, IWS1, PRLR, BATF3, TLR3, C1orf202, PJA1, SUSD2, FBXL17, PSMF1, CRADD, WNT5B, PON3, SUGCT, PDE1A, SP140, ZC3H11A, DCX,
GPRASP2, CEP170, ZNHIT6, TAPBP, P2RY12, FOCAD, PPP1R3B, SP110, RNF181, FARSB, NEK7, HMGCR, GNPDA1, CASK, TCAIM, POLR2L, BICRAL, SP3, NCDN, LEMD3, BOD1L1, MOGS, COL4A3, MRPS7, SPINT2,
GNL1, IL18BP, MUS81, SLC25A17, KIAA0825, NUDCD3, SETD5, ARMCX1, SIPA1L2, LPCAT1, PHKG2, SPINDOC, ZNF141, ADO, ZCCHC8

Decreased expression (107):
- PROK2 (prokineticin 2)
- PELI3 (pellino E3 ubiquitin protein ligase family member 3)
- KAT5 (lysine acetyltransferase 5)
- GBE1 (1,4-alpha-glucan branching enzyme 1)
- C12orf42 (chromosome 12 open reading frame 42)
- CCDC142 (coiled-coil domain containing 142)
- PHGDH (phosphoglycerate dehydrogenase)
- AURKC (aurora kinase C)
- ATP6V0A4 (ATPase H+ transporting V0 subunit a4)
- HTR2B (5-hydroxytryptamine receptor 2B)
- IQCJ (IQ motif containing J)
- MAPK15 (mitogen-activated protein kinase 15)
- TSNAXIP1 (translin associated factor X interacting protein 1)
- VSTM2A (V-set and transmembrane domain containing 2A)
- NAP1L5 (nucleosome assembly protein 1 like 5)
- CYP26A1 (cytochrome P450 family 26 subfamily A member 1)
- MYO1A (myosin IA)
- GNRH1 (gonadotropin releasing hormone 1)
- FAM110D (family with sequence similarity 110 member D)
- ARHGEF28 (Rho guanine nucleotide exchange factor 28)
- CCDC33 (coiled-coil domain containing 33)
- PARP12 (poly(ADP-ribose) polymerase family member 12)
- ABCG5 (ATP binding cassette subfamily G member 5)
- PRCD (photoreceptor disc component)
- SLC25A20 (solute carrier family 25 member 20)
- GABRG3 (gamma-aminobutyric acid type A receptor subunit gamma3)
- PNMA6A (PNMA family member 6A)
- JUNB (JunB proto-oncogene, AP-1 transcription factor subunit)
- LAT (linker for activation of T cells)
- ZNF837 (zinc finger protein 837)
- PYY (peptide YY)
- RIPPLY2 (ripply transcriptional repressor 2)
- GDPD5 (glycerophosphodiester phosphodiesterase domain containing 5)
- RADX (RPA1 related single stranded DNA binding protein, X-linked)
- KCTD19 (potassium channel tetramerization domain containing 19)
- CFD (complement factor D)
- PVALEF (parvalbumin like EF-hand containing)
- TAFA1 (TAFA chemokine like family member 1)
- LETM2 (leucine zipper and EF-hand containing transmembrane protein 2)
- MYT1L (myelin transcription factor 1 like)
- GPR3 (G protein-coupled receptor 3)
- SLC7A9 (solute carrier family 7 member 9)
- SERTAD1 (SERTA domain containing 1)
- ZNF25 (zinc finger protein 25)
- PCDHGC3 (protocadherin gamma subfamily C, 3)
- COA8 (cytochrome c oxidase assembly factor 8)
- NPIPA1 (nuclear pore complex interacting protein family member A1)
- LY75 (lymphocyte antigen 75)
- SKP1 (S-phase kinase associated protein 1)
- FAM114A2 (family with sequence similarity 114 member A2)
- SHOC1 (shortage in chiasmata 1)
- FAM53A (family with sequence similarity 53 member A)
- PIP5K1A (phosphatidylinositol-4-phosphate 5-kinase type 1 alpha)
- HROB (homologous recombination factor with OB-fold)
- MARCHF6 (membrane associated ring-CH-type finger 6)
- IFT122 (intraflagellar transport 122)
- CMC2 (C-X9-C motif containing 2)
- ZNF680 (zinc finger protein 680)
- CFL1 (cofilin 1)
- SLC15A3 (solute carrier family 15 member 3)
- RBX1 (ring-box 1)
- ELOVL2 (ELOVL fatty acid elongase 2)
- DZIP3 (DAZ interacting zinc finger protein 3)
- RAD17 (RAD17 checkpoint clamp loader component)
- IQGAP1 (IQ motif containing GTPase activating protein 1)
- SIPA1 (signal-induced proliferation-associated 1)
- POC1A (POC1 centriolar protein A)
- TIMP4 (TIMP metallopeptidase inhibitor 4)
- FAAH (fatty acid amide hydrolase)
- RPL3 (ribosomal protein L3)
- LRFN1 (leucine rich repeat and fibronectin type III domain containing 1)
- SOX9 (SRY-box transcription factor 9)
- DTD1 (D-aminoacyl-tRNA deacylase 1)
- TM2D2 (TM2 domain containing 2)
- USP42 (ubiquitin specific peptidase 42)
- HCN4 (hyperpolarization activated cyclic nucleotide gated potassium channel 4)
- ZNF865 (zinc finger protein 865)
- GSTZ1 (glutathione S-transferase zeta 1)
- MEMO1 (mediator of cell motility 1)
- SRFBP1 (serum response factor binding protein 1)
- NDUFB8 (NADH:ubiquinone oxidoreductase subunit B8)
- PROCR (protein C receptor)
- NOL6 (nucleolar protein 6)
- DNPEP (aspartyl aminopeptidase)
- FAM117B (family with sequence similarity 117 member B)
- PLXNC1 (plexin C1)
- FNDC10 (fibronectin type III domain containing 10)
- NPDC1 (neural proliferation, differentiation and control 1)
- AGGF1 (angiogenic factor with G-patch and FHA domains 1)
- PSMG1 (proteasome assembly chaperone 1)
- IGBP1 (immunoglobulin binding protein 1)
- VPS35L (VPS35 endosomal protein sorting factor like)
- SLC27A1 (solute carrier family 27 member 1)
- KIF21B (kinesin family member 21B)
- MLX (MAX dimerization protein MLX)
- CIBAR1 (CBY1 interacting BAR domain containing 1)
- EHMT1 (euchromatic histone lysine methyltransferase 1)
- MAP3K3 (mitogen-activated protein kinase kinase kinase 3)
- GTF3C5 (general transcription factor IIIC subunit 5)
- YAP1 (Yes1 associated transcriptional regulator)
- GCNT4 (glucosaminyl (N-acetyl) transferase 4)
- LEFTY1 (left-right determination factor 1)
- ZBED3 (zinc finger BED-type containing 3)
- AGPS (alkylglycerone phosphate synthase)
- NEK1 (NIMA related kinase 1)
- WNK2 (WNK lysine deficient protein kinase 2)
- LUC7L (LUC7 like)
